BB-29-VD14_1uM
Homo sapiens, Harmonizome dataset NIBR DRUG-seq U2OS MoA Box Gene Expression Profiles

Dose=1uM, N-(4-bromo-2,6-dimethylphenyl)hexanamide, Voltage-Gated K(V) 7.2 (KCNQ2) Channel Activators targeting KCNQ2, KCNQ3 (Novartis, 3601868)

Link: https://pubchem.ncbi.nlm.nih.gov/compound/3601868
Set type: drug perturbation
Association: gene-drug perturbation associations by differential expression of gene following drug perturbation
Measurement: gene expression by RNA-seq

Increased expression (8):
TNRC18, TRAP1, MANBAL, PHPT1, NDUFA11, TIMP1, GET3, ARPC4-TTLL3

Decreased expression (2):
- BTG2 (BTG anti-proliferation factor 2)
- BORCS8 (BLOC-1 related complex subunit 8)
